Screen: Regulators of mitophagy in C2C12, OAR (1.0 μg/mL Oligomycin, 1.0 μg/mL Antimycin A and 100 nM Rotenone)
Species: Mus musculus
Database: BioGRID ORCS
Description: The authors used  altered fluorescence of matrix-targeted mKeima from 440 to 586 as it encounters the low pH environment of the lysosome as a marker for mitophagy
Cells: C2C12 (myoblast cell line)
Setup: Drug Exposure, 10 Days, OAR (1.0 μg/mL Oligomycin, 1.0 μg/mL Antimycin A and 100 nM Rotenone)
Phenotype: protein/peptide distribution
Library: GECKO v2 (mouse) (CRISPRn, knockout, Cas9)
Format: Pool, phenotype screen
Genes scored: 19983
Analysis: Delta Z scores
Study: Hoshino A (2019), PMID 31618756

Hits (3006):
Daxx, Urod, Trim24, Sgf29, Ssrp1, Vmn1r10, Dennd1b, Morc3, Cdc42ep2, Angptl3, Uros, Paox, Hira, Vmn1r174, Dnajb7, Edf1, Zfp622, H2-Ob, Med9, Cenpc1, Ankrd49, Ncor2, Krtap16-3, Tada2b, Rnf121,
Emx1, Zfp937, Extl1, Tubgcp3, Or5b108, Sgsm1, B3gnt2, Tbl3, Catsper1, Uqcrc2, Abce1, Znrf3, Elavl1, Epb41l4b, Rala, Toe1, Uqcrfs1, Vmn1r81, Krtap6-1, Lsm2, Or10ag57, 1700034J05Rik, Mki67, Cgnl1, Poll,
Zfp428, Wsb1, Vmn1r5, Trpm4, Vmn2r3, Olig3, Ovca2, Rps15, Mib1, Xrcc1, Rnf122, Clca1, Alox15, Galns, Trim26, Dgkq, Leng1, H1f10, Cnih4, Lypd10, Cfb, Ube2v1, Or5ac20, Lrp2bp, Tgm5,
Or4a68, Trim33, Slc38a7, Atf7ip, Spg11, Npas1, Crp, Asb5, Cd302, Ly75, Lgals2, Alx1, Mrps22, Shisal2a, Tspan18, Rc3h2, Kif26a, Tada1, Zfp445, Tmc8, Trmt6, Lrrtm3, Stat5a, Smg5, Zfp688,
H1f3, Umps, Terb2, Rbbp4, Trim11, Zfp661, Gata4, Invs, Med13, Actc1, Dock10, Rbm12b2, Zfp41, Uvrag, Sucla2, Cbfa2t2, Sox4, Ccdc39, Mrps25, Dnajc16, Atp5f1b, Sspn, Resf1, Hsd17b12, Wfdc6a,
Saxo6, Larp7, Pigm, Lonp2, Dnajb14, Ap1m1, Btg1c, Ccdc102a, Mcur1, Sp140l2, Rfxank, T2, Cyp2c54, Cenpm, Cage1, Fn3krp, Lsm10, Rbm24, Ctdp1, Crisp2, Clstn2, Sem1, Prl8a1, Gab2, Matn3,
Pramel7, Gstm3, Klk14, Klk1b3, Ubr5, Serping1, Nbl1, Mtfr1l, Csf2ra, Bccip, Lrrc61, B230217C12Rik, Slc35a3, Rnft2, Mrpl40, Zbtb49, Tbx21, Mgrn1, Tmem248, Vmn2r116, Pou1f1, Hdac6, Trmt10c, Gid4, Uqcrb,
Larp4b, Peak1, Dkk1, Dynll1, Ccna1, Skint1, Gpd1l, Tmem258, Sec24c, Rasgrp4, Or4q3, Zfp280b, Or1j10, Zfp831, Kif4, Mrpl43, Vmn1r7, Cacna2d3, Pramel11, Slc13a2, Mad2l1bp, Cpne1, Gpr52, Gsx2, Rnf216,
Taf8, Cct7, Gabarap, Ccdc42, Cox7a2l, Ifrd2, Tmt1a, Zfp87, Specc1l, Diaph2, Chn1, Ddx6, Slc16a9, Senp3, Plagl1, Gins3, Vma22, Retnla, Dcun1d5, Csprs, Sycp1, Ldoc1, Esp34, Or8g33, Mrps34,
Tcf15, Setdb1, Nptx2, Opn1mw, Jarid2, Rfc5, Pus10, Actg1, Cetn3, Fank1, Gtpbp2, Gpr17, Tle6, Steap4, Pvr, Zfp616, Oca2, Troap, Zfyve19, Vmn2r61, Mfn2, Kif1a, Cacng8, Carmil1, Sucnr1,
Mrpl28, Taf1b, Smu1, Sart1, Lurap1, Trip12, Aopep, Lipc, Fcgr1, Oxtr, Rrp9, Lrrc15, Ly6m, Psmd8, Irf9, U2surp, Csk, Gk, Fam72a, H13, Slc24a1, Rbfox1, Idh3a, Nipsnap3b, Abt1,
Dtna, Krt35, Ist1, Or51f1, Fat2, Agtpbp1, Grm5, Or2w1, Map2k5, Aldh6a1, Exoc2, Eipr1, Gpx7, Or5w8, Slc7a11, Anxa10, Slc39a6, Cers6, Amz2, Pcna, Galr3, Syt8, Taf4b, Zmynd10, Adgrl3,
Poldip2, Slc38a11, Rfx3, Taf9, Cox7a1, Cep72, Ppil1, Atg2b, Nrm, Mc3r, Lin9, Tefm, Or8k53, Syt7, Vmn2r98, Pet100, Cdh2, Mras, Prl7b1, Dynlt5, Kcnab3, Pde5a, Lipa, Mnat1, Or9k2,
Dzip3, Maneal, Mansc4, Trim58, Rnf133, H2bc21, Kcng1, Vmn1r216, Col23a1, Serbp1, Ahnak, Dhx57, Tcp10c, Cebpzos, Oxnad1, Mrpl34, Cmtr2, Stra6l, Gbp2b, Sva, Arf5, Sstr1, Phf24, Amer2, Lypd8,
Lrriq1, Hyou1, Arl6ip4, Stac2, Srxn1, Kcnd1, Sybu, Snx9, Gtpbp1, Ppp2r3c, Mfsd12, Trim21, Mapre2, Ttc39b, Or5b123, Ccl28, Slc23a4, 9430015G10Rik, Lbhd2, Coq3, Supt16, Necap1, Rbm14, Hsd3b1, Tnfrsf18,
Papola, Mrps7, Wdr12, Cnot12, Or2n1, Tgtp1, Scgb1b24, Ttc41, Mc4r, Ccdc28b, Zc2hc1c, Zcchc10, Uqcrc1, Defb18, Dsc1, Scnm1, Nlrp1a, Kazn, Cldn19, Dnajc28, Kctd3, Pak1ip1, Lrrc4b, Ndfip2, Otud5,
Ift80, Art3, Frmpd4, Poldip3, Nr2c1, Bst1, Creld2, Prps2, Stard5, Hip1r, H3f3b, Ssxb13, Or10am5, Cenpo, Ntrk1, Pdzk1ip1, Tmem177, Syne2, Podxl, Lrch4, Cyrib, Lypd6b, Actl11, Fam177a, Fam177a2,
Foxi2, Lrch1, Tspan2, Xkr5, Nfe2, Slc5a8, Mxd4, Ifi211, Prpf4, Ces3b, Dok6, Vmn1r29, Urb1, Lrat, Mtrf1l, Pex26, Aldh18a1, Hrh2, Jakmip1, Gprasp3, Nceh1, Rps23, Foxo6, Kcnj14, Or2w4,
Limk2, Myh15, Ctsm, B3galnt2, Tmem161a, Sirt2, Man2c1, B3galt4, Vwa5b1, Spata2, Lef1, S1pr3, Foxo1, Msln, Ticam1, Zdhhc20, H2ac13, Tbkbp1, Tldc2, Hcrtr1, Or1ab2, Vmn1r172, Dlg1, Icosl, Chd2,
Gabrg2, Vmn2r51, Zfp707, Or6b2b, Hoxc9, Pacsin3, Rad52, Cox17, Tas2r137, Nr1h2, Cd2, Eif2ak2, Alpi, Or4d6, Slc17a3, Ccn6, Cidea, Gkn3, Rock1, Cep43, Tnrc6b, Grhl2, Rabgef1, Foxd4, Ppp3ca,
Ube2g1, Fabp4, Or7e176, Adam18, Dpysl4, Vmn1r36, Tymp, Fmo4, Klhl8, Eif3b, Tas2r138, Med12l, Ctdsp2, Zswim5, Impdh1, Adnp2, Copg1, Rgs13, Dnm2, Plcl2, Ampd1, Sae1, Trmt1, Tgfbi, Fgl1,
Pacrg, Serpinb9g, Adgra3, 6030458C11Rik, Kcnd3, Banp, Or7g28, Or56b34, Chka, Vmn1r196, Or2y11, Lrfn2, Clec16a, Cyth4, Asic5, Armh3, Exosc9, Zfp81, Zfas1, Polr2g, Tbc1d12, Or10a49, Ric1, Pstpip1, Ehbp1l1,
Krt33a, Or9i1b, Fgf1, Cry2, Epb41l3, Itga11, Igll1, Wdr77, Prdx2, Ksr2, Speer4b, Or3a10, Ank2, Nqo2, Adrb1, Or52w1, Map3k6, Pfkfb1, Zfp277, Mrgprg, Lce3a, Kcnrg, Nap1l4, Bax, 6430571L13Rik,
Gpx2, Dnase1, Tmc6, 4833439L19Rik, Ntmt2, Drp2, Uqcrh, Bcl2l1, Kif1c, Arl5c, Slc25a38, Emc4, Ccdc141, Srebf2, Nlrp4g, Dhx36, Slc25a24, Vegfa, Faap24, Sbf1, Srf, Eci1, Enpep, Rfng, Cebpa,
Sinhcaf, Asxl3, Acot10, Slco5a1, Scx, Or2b2, BC051019, Pfdn5, Prr12, Bank1, Meaf6, Sox5, Mtf1, Cyp4f14, Ppp2r1b, Bpnt2, Mims2, Armc8, Pierce2, Or8g23, Rnf167, Sumo2, Alg14, Ice1, Slc25a31,
Zfp90, Cyp2a22, Pkm, Wdr33, 5730409E04Rik, Proser3, Erich5, Zdhhc21, Or8b12c, Lemd1, Chrne, Vmn1r178, Ppib, Timp1, Zfp36, Lrrc8d, Otol1, Coa5, Pitpnc1, Ddx5, Pbld2, Mpeg1, Cox6c, Fmr1, Tprkb,
Eif1ad, Wdr1, Klf16, Tmod1, Nr1h4, Asf1a, Dap3, Abcd3, Rbm31y, Cald1, Onecut2, Asb9, Pdlim3, Pwwp2a, Pcnt, Ociad1, Brip1, Cd5l, Ttc9, Polg2, Krt20, Stard3, Or1f12, Mrpl20, Xkr4,
Klc2, Rnf150, Pou5f1, 1700008O03Rik, Cep89, Kynu, Ptpn12, Synj2bp, Trmu, Ctnnd1, Prpf38b, Nisch, Hddc3, Trex1, 4930596D02Rik, Swsap1, Btnl9, Tspan5, Sema3f, Abca16, Serpinb13, Slc10a3, Pigg, Abcg1, Polr1g,
Rerg, Catsperg2, Col1a1, Ccl3, Or2v2, Wdr20, Bclaf1, Zfp329, Cab39, Gtf3c5, Defb45, Mrps18a, Cort, Mtg2, Wdhd1, Gpr33, Clasrp, Txn1, Nub1, Snx16, Bop1, Pym1, Tmem243, Rbm26, Exosc3,
Olfml3, Cdc42se2, Begain, Cfap95, Smad7, Sdr16c6, Ifne, Erc1, Crhbp, Noc3l, Sp140, Htr5a, Bola1, Apol11b, Mrm2, Memo1, Pla2g4a, 4933427D14Rik, Lce1a1, Tmem160, Rnf17, Zc3h12a, Dpp9, Serpina3f, Cuedc1,
Smim9, Abca2, Cadps2, Egfl7, Alg6, Or8b42, H4c1, Or8b39, 42069, Try10, Aspg, Sspo, Cenpu, Chd4, Vdac3, Enpp6, Hoxa2, Or5ak20, Zfp575, Eif5a2, Ncoa7, Cdrt4, Vmn1r62, Coil, Tgm7,
Obp1a, Slc2a4, Ctsb, Npr2, Pnpla2, Fam234a, Dydc2, Cd22, Vps72, Cma2, Taar3, Scrn3, Psg21, Cep170b, Rag2, Or10p21, 1700012A03Rik, Pcnx2, Ankrd61, Gbf1, Rcan2, Jph2, Tex38, Casp3, Or52z14,
Actn2, Il4i1b, Il4i1, Rhox2h, Zfx, Dhx40, Flvcr2, Cmtm3, Il17a, Rwdd1, Naa30, Gngt2, Wdr83os, Nadk2, Or2y1e, 1810024B03Rik, Krtap8-1, Cdh5, Arl14ep, Vps52, Nrp, Birc2, Or4c114, Or8g22, Hid1,
Tppp2, Tfeb, Ccdc167, Casp8, Sgcb, Abraxas1, Zmat4, Slc26a2, Nwd2, Arid4a, Bmp8b, Slfn9, Slc35e1, Atp7b, Depdc1b, Prkar1a, Pla2g2a, Foxp4, Tcp10b, Mcm3, Zfp964, 9230112D13Rik, Tcf7, Cftr, Or56a3,
Mink1, Rsl1d1, Ylpm1, Hipk1, Paics, Ctsl, Rp9, 1810062G17Rik, Nhlrc4, Amdhd1, Unc13c, Siae, Ptpn11, Zhx2, Grem1, Ms4a4d, Chaf1a, Capn10, Ttc39d, Gpi1, Pigv, Ctsa, Ap1g2, Tshz3, Gfpt2,
Tmem114, Zranb2, Ctnnb1, Gprin2, Vmn2r102, Gse1, Or5af2, Pirb, Lad1, Or10z1, Psg29, Spcs2, Kel, Stxbp5l, Magt1, Klhl24, Myadml2, Afm, Esf1, Bin2, Fxn, Rab3d, Slc41a2, Nup50, Lmcd1,
Tas1r1, Bok, Cttn, Psmb11, 4930550C14Rik, Gcc1, Rab37, Siva1, H2-Ea, Osr2, Lmbrd2, Smurf1, Spink1, Ppp4r2, Nav2, Il1rl2, Zfp940, Tas2r105, Ddx51, Trhr, Pinlyp, Armh4, Mdh1b, Flot1, Il1rapl2,
Or11i1, Pnma5, Slc2a1, Entpd5, Lancl3, Efna3, Fam135a, Haus7, Iars2, Zfp521, Bmp8a, Cdr2l, Nop56, Krt73, Cts3, Mbd3l2, Spink14, Bcdin3d, Vpreb1b, Pitpnm1, Vmn1r197, Hoxa13, Gdf5, Ccn1, Rpl6,
Fhl3, Nfix, Cdh18, Ago1, Naa50, Or52e7, Rnf7, Lbx2, Serpina3i, Rlim, Scpep1, Slu7, Kif16b, Tshz2, Pheta1, Capns2, Sgce, 3110082J24Rik, Trnp1, Apbb2, H2ac7, Abcg3, Pim1, Cdt1, Adgre5,
Aars1, Rpl35a, Gsta1, Ccr4, Rell2, Magea8, Rhot2, Ift27, Dnajc2, Ndufa11, Ndrg2, Tsfm, Timm50, Mcu, Or14j7, Gpr55, Eno4, Or56a5, Stx16, Rbp7, Actr5, Kcnh1, Ptrh2, Aass, Nkx1-2,
Trim2, Meltf, Mettl9, Padi2, Macroh2a2, Qrich1, Cndp1, Tsg101, Pkig, Cimip7, Dlx2, Pi4k2b, Fer1l5, Fam3a, Mlf1, Rptn, Tmem223, Setd1b, Dnajc21, Clec4f, Cbx2, Adk, Asb8, Cckbr, Atn1,
Aste1, Ttll12, Elavl3, Lysmd4, Egr4, Trafd1, Snx33, Birc3, Akap13, Or10w1, Il17b, Nlgn1, Micos13, Pcdh7, Or2y1g, Mthfr, Cox8a, Mrps24, Ccs, Bckdk, Slk, Tti1, Slc39a5, S1pr5, Tmed5,
Thra, Fam135b, Taar8c, Skic8, Derl2, Ufl1, Tbc1d9, Wac, Ddx31, Stat6, Semg1, Zfp120, Vkorc1, Pla2g7, Cck, Eaf2, Ccdc85b, Strip2, Il23a, Fbxl3, Mfsd2b, Rad17, Pold2, Mast1, Zfp946,
Pmp22, Npy1r, Ccr8, Hsd17b10, Psmg2, Spin4, Msra, Try5, Glyatl3, Ugt2b1, Stk35, Usp44, Cox5a, Pyroxd1, Creb3l1, Lgals1, Wdr18, Ppdpf, Vmn1r217, Hs3st4, Lzic, Camk2a, Cyp2j12, Gpr137b, Aprt,
Tbc1d4, Pdgfrb, Carmil2, Or6c1b, Zc3h18, Krt76, 2010315B03Rik, Cpm, Gle1, Gadd45gip1, Fam90a1a, Or5b97, Or6s1, Ftsj1, Foxr1, Cactin, Pla2g12b, Slco1b2, Slc8a2, Slc66a1, Mpdu1, Foxl1, Pced1b, Lao1, Ttc27,
Nrp2, Tmem167, Dhx15, Tlk2, Ldhd, Atmin, Ak6, Nudt14, Chrdl1, Edil3, Patj, Larp6, Drap1, Slc26a10, H3c15, Ssbp1, Cd177, Pkd2, Junb, Grk5, Hipk3, Eefsec, Khdc4, Kctd12, Lrrcc1,
Cfap97d1, Csrnp1, Mrps16, Ralgapa1, Polr1e, Plek2, Cnpy3, Fyn, 1700071K01Rik, Rps18, Trdn, Zfyve26, Nhlh1, Rtcb, Eif3k, Plekhb2, Abcc1, Thoc7, Or6y1, Sgtb, Or1aa2, Mrps21, Camkv, Cpne2, Enpp7,
Cdh26, Ccdc187, Dhrs4, Garem1, Atp6v1b2, Cldn34b4, Ccdc160, Sec23b, Nup133, Gga1, Trim52, Tbc1d22a, Mrpl30, Vmn1r88, Smoc2, Opa1, Cd300ld, Defb30, Snx30, Pcgf3, Chrnb4, Snrpb, Vmn1r41, Abca14, Fbxo43,
Trim15, Fbxw21, Plod3, Slc38a2, Taar7a, Itga2b, Dhrsx, Cyp39a1, Jrk, Clvs2, Lingo1, Rfc1, Ada, Adam34, Wdr27, Nsun4, Galnt18, Sema4a, Or5j1, Aamp, Tha1, Pggt1b, Cldn17, Sdha, Or12d13,
Or51h5, Trio, Fbxo15, Fam178b, Cd86, Ppip5k2, Hnrnpa0, Sv2b, Akirin2, Syna, Bsnd, Irf8, Wwtr1, Gpc3, Cep63, Uba3, Tmcc1, Rdh14, Cntn5, 1700109H08Rik, Dspp, Or5af1, Bpifa6, Ugt2b38, Pcdhga2,
Gzme, Lasp1, Pla2g2c, Aif1, Tmem88, Slc61a1, Fbxo27, Tbc1d16, Ubl5, Sgpp1, Pls3, Nhsl3, Armc5, H2bc26, Ppme1, Vangl1, Elob, Tmem181a, Cabp4, Glb1l2, Slc40a1, 6430550D23Rik, Sc5d, Or51a5, Bmyc,
Klhl28, Cdc34, Ifna1, Mmp9, Ddah1, Senp5, Muc5ac, Tmprss15, H4c4, Gbe1, Ca2, Nup205, Usp8, Cdc20, Svbp, Isca1, Rab13, Sgta, Chp1, Faah, Drgx, Qrsl1, Cacna2d4, Tnfrsf19, Trim35,
Narf, Sel1l, Defb22, Dctn2, Dock8, Trat1, Pdzrn4, Cdca7l, Mfsd11, Wdr75, Pyroxd2, Slc35e4, Incenp, Epc2, Atxn7l3, Cryba4, Ginm1, Or9g4, Cpz, Hyls1, Adamts5, Mrpl21, Eef1e1, Or4f62, Rasip1,
Obi1, Deup1, Selenoi, Fkbp3, Lmod2, Tcf7l1, H3c8, Rfx7, Fgfr1, Pde1a, Spata6, Ppp1r12a, Ccl20, Cdc42, Scd1, Bmp10, Pheta2, Vps13d, Nap1l5, Npr3, Otof, Glt6d2, Sephs2, Tex36, Cct3,
Farsb, Fancc, Spmap1, Ccl24, Psen2, Nin, Syce1, Pou3f1, Rassf1, Ptx4, Topors, Taar1, Rnf149, Creb3, Tubg2, Aadac, Mmel1, Ubr1, Tnfrsf10b, Zbtb8a, Timp2, Prr36, Fgr, Rnf138, Kdm4d,
Efnb3, Or4c110, Rpap2, Nherf2, Apol9a, Taf6l, Mettl6, Ly6e, Ceacam9, Atg14, Gzmk, Mylk2, Ciao2a, Ilk, Gng3, Ddc, Rab18, Zbtb2, Bche, Six4, Arhgap27, Or6c219, Pax6, Or5j3, Plcg1,
Mterf1a, Cypt1, Slc27a6, Cd96, Sarm1, Brinp1, Ywhae, Anp32b, Atp6v0c, Dyrk2, Prdm13, Obox1, Apol8, Gp1bb, Sdhc, Asb14, Tubgcp2, Fstl4, Rtkn, Sall2, Mcrs1, Camk1, Rab8a, Kif17, Slfnl1,
Grb2, Nme2, Vrtn, Vdac1, Ddr1, Zfp598, Cuedc2, Mrgprh, Ibsp, Dipk2a, Ggt7, Ivd, Lxn, Utp15, Mcm3ap, Fnbp4, Rdh8, Eif4e, Mfap2, Ganc, Abr, Zfp157, Ift43, Gins4, Or1j16,
Aifm3, Syt16, Prkag3, Coro1b, Fam120b, Ppp3cb, Vmn1r30, Pwwp2b, Pno1, Efcab6, Timeless, Casp7, Vcl, Tmem196, Armc7, Stx2, Tbc1d10b, Traf5, Or7c19, Scai, Ncapd2, Mzt1, T, Ciao2b, Tmem207,
Hmces, Sohlh2, Hnrnpab, Vopp1, Plscr4, Tmsb4x, Nhlh2, Rsrc1, Hes6, Egln3, Mypn, Cdc16, Arx, Nps, Bub3, Vmn1r231, Adgrf5, Med24, Dnajc25, Nol3, Ddx1, Gsk3b, Ppp1ca, Zfp385a, Gimap7,
Ccdc69, Triap1, Prss1, Or9i1, Aptx, Gon4l, Gabra6, Apoc3, Fbxo41, Acap1, Gfod1, Oxct1, Pipox, Mrpl11, Pafah1b1, Mrpl50, Catsperb, Mefv, Vipas39, Tti2, Cfap46, Rnase10, Or4k49, Ptchd4, Arid3b,
Scrib, Npepps, Erg, Gpr87, Tescl, Tmub2, Psmd10, Polrmt, Adam1a, Thoc3, Bex2, Mocs1, Adgrb2, H2ac8, Pcdhb12, Fam181a, Chrm4, H2ac22, Phf8, 1700012B07Rik, Fgf13, Ticrr, Aoc1l2, Cyp2j11, Cbr4,
Pcolce2, Stk32c, Vmn1r158, Anapc1, Tigd4, Tipin, Fam114a2, Kifap3, Arhgap20, Il15ra, Dcbld2, Icam2, Commd5, Gnas, H2ac10, Myo7b, Ints14, Pakap, Dpysl5, Or7g21, Marcks, Wnt7a, Garem2, Stmn1, Jmjd1c,
Sycp2, Trim50, Xlr3c, Ndufs1, Ece2, Prmt1, Csl, Eri3, Tspan6, Sult2a1, Txlnb, R3hdm4, Pdcd2l, Dsel, Mllt3, Pax4, Arhgef9, Vmn1r52, Cops4, Rdh16f2, Prrc2a, Diablo, Krt10, Zfp420, Yes1,
Dnajc5g, Aqp4, Ppp1r3b, Mblac2, Taf15, Hoxb2, Atp9b, Xtbd1, Cc2d1b, Lrfn4, Bcl2a1a, Panx1, Or4f14, Arl14, Lypla1, Zfp711, Adam33, Reep1, Pcdh8, Or8s8, Stra6, Tnk1, Mab21l1, Fbxo40, Samm50,
Wfs1, Plvap, Riok1, Alpk2, Erich6, Mrpl46, Dnajc6, Asb13, Jmy, Pcdh20, Or2aj4, Cxxc1, Pomp, Slc12a3, Tmem64, Slc30a8, Itfg2, Eef2, Khk, Lats1, Cyb5r2, Kif26b, Dnal4, Dqx1, Gprc5a,
Pias4, L2hgdh, Galnt17, Ube2b, Rad54b, Sat2, Jade1, Wnt9a, Gemin8, Tpr, Gsta3, Pgam2, Grhl3, Ccng2, Abi3, Cd6, Lsm1, Cby1, Bcam, Tigd2, Sgip1, Qtrt2, Prm2, Mars2, Pld5,
Nectin1, Slc41a3, Slc7a6os, Aff3, Pde4dip, Taf1, Cert1, Epsti1, Trib1, Tgfbr1, Atxn2, Crot, Iqcg, E230025N22Rik, Ncoa1, Rhpn1, Mlec, Aadacl2fm1, Cyp2c38, Atf6, Edrf1, Senp7, Tatdn1, Tcaim, Rpe65,
Sprr2i, Actb, Zdhhc22, Ctr9, Pde6b, Trpv3, Rnpepl1, Arc, Dhodh, Or5g29, Entpd6, Tubd1, Col5a1, Cd40, Usp33, Myo9b, Me2, Msl3l2, Dmrt3, Fcsk, Rab14, Sfi1, Aldh1a2, Fer, Ccdc169,
Lypd3, Cnfn, Fpr1, Dnajc13, Ralgps1, Hnrnpm, Ints6, Paxip1, Galntl6, Atg16l1, Snrnp27, Elp5, Mosmo, Dctn6, Ccdc127, Rps29, Zfp93, Zfp451, Cxcl14, Ica1, Hoxa1, Edaradd, Ebf1, Nr6a1, Tcf24,
Mcm7, Usp27x, Aknad1, Cyp2s1, Ankrd29, Or2j3, Acbd6, Duox2, Lpin1, Zmynd8, Mamdc2, Impg2, 4921524J17Rik, Psme1, Syngr3, Or52ad1, Mgll, Or1j15, Eif3c, Stag3, Cdca8, Trim68, Vmn1r201, Gpr19, Rftn2,
Stard8, H2-M5, 2510039O18Rik, Rcor2, Slc25a22, Pigl, Synm, Frmd7, Tmtc4, Slc35d3, Il12a, Igsf23, Hoxb5, Sdf2l1, Tbce, Ccdc179, Zfp24, Rxfp2, Nkx6-1, Adcyap1r1, Fbxw4, Mrpl2, Pcdh18, Fiz1, Gripap1,
Igflr1, Osbpl11, Riox2, Meiob, Or52i2, Ereg, Dimt1, 4933430I17Rik, Smtn, Lct, Pigf, Or51q1, Agxt, Or1j4, Atp5mk, H1f1, Ptrhd1, F3, Ppp2ca, Ppp1r13b, Fbxo16, Tmeff1, Txndc9, Man1a, Tmub1,
Gsta2, Inpp5j, Lilrb4a, Cyp3a25, Tgm6, Cers1, Tff2, Suv39h2, Ptx3, Mterf2, Rps17, Or1e32, Rpl12, Celf3, Grm1, Clec4a3, Shisa9, Snapin, Gcnt3, Wdr83, Shisa4, Ntan1, Upp2, Dennd6a, Or6e1,
Pbx1, Or14j8, Or4c15, Sh3rf2, Gramd1a, Calhm1, Syt4, Clgn, Tmem144, Sdr16c5, Synrg, Glt28d2, L3mbtl2, Abca1, Fbxl16, Vmp1, Gbp4, Cacna1g, H2ac21, Tmem121, Ripk4, Kcnmb1, 2300002M23Rik, Or52a24, Trim62,
Chad, Nol9, Klhl3, Vwa7, Pcdhb11, Znhit6, Cmip, Vmn1r184, Asl, Col17a1, Lhfpl5, Spinkl, Gapdh, Zfyve16, Gabra4, Cfap57, Chst14, Sec11a, Tbx20, Timm29, Igfbp4, Magec2, Arl16, Scyl1, Parp2,
Armcx4, Vmn1r124, Ezr, Mindy4, Tep1, Kif1b, Zfp219, Adam39, Rbbp9, Kcng2, Ppp1cb, Or14c46, Usp53, Prrt2, Or9s18, Vps41, Ulk1, Rims3, Alg11, Arhgap11a, Plat, Nnat, Washc5, Bcap29, Lsm3,
Polr1c, Trpt1, Rsbn1l, Spata24, Itgb3, C1galt1, Or1f19, Cmtr1, Vps16, Ceacam20, Gart, Plrg1, Gkap1, Rexo1, Chst1, Ncstn, Pilrb2, Ppa1, Xlr3a, Arrdc2, Ap3b1, Nsmce1, Stx18, Hars1, Med25,
Vmn1r183, D16Ertd472e, Irf4, Smtnl1, Gch1, Rpusd4, Zscan4e, Lzts2, Dtx1, Ncbp1, Skida1, Kcnc4, Golt1b, Zdhhc24, Ttc34, Zeb1, Tamalin, Idh3b, Krtap19-4, Evl, Pabpn1l, Cul4b, Sppl2c, Mapk10, Spx,
Bcl2l11, Arsa, Txnl4a, Taf13, Plekhf2, Cilk1, Psg26, Rgs20, Serpinb9b, Gpm6b, Nsg2, Slc25a5, Rsf1, Lbx1, Rps10, Flnb, Tsc2, Pomt1, Carf, Gfy, Crnn, Tas2r134, Cttnbp2nl, Ccnf, Araf,
Dnmt3a, Pex13, Vmn2r96, Or2g7, Vmn1r3, Slamf1, Rassf6, Ppp1r21, BC048679, Abhd15, C2cd3, Pabpc2, Sidt1, Dazl, Egln2, Sox18, F9, Rpap1, Srd5a2, Kcnb2, Or4k40, Pfkm, Tex30, Eif3a, Mag,
Gmnn, Abhd3, Casp1, Kitl, Bbs7, Uchl4, Csnk2a1, Ano4, Dgat2, Dock11, Usp31, Gstm4, Chuk, Gpr88, Pebp1, Dbi, Prpf3, Mpnd, Pik3ap1, Mttp, Galk1, Vmn1r16, Arrdc3, Spp2, Iqck,
Scd4, Tbc1d21, Rpl36a, Pdha1, Chac1, Dzip1l, Slc60a1, Rab42, Or10g7, Pex12, Nrf1, Or14a258, Fam216a, H2-T11-ps, Pign, Tekt2, Tom1l1, Apol7a, Son, Dbndd2, Ngdn, Pspc1, Slc24a5, Krtap4-13, Brd9,
Slc67a1, H1f6, Cenpl, Zfand2a, Rps6ka3, Pip, Romo1, Smim10l1, Borcs5, Kl, Map3k1, Rasef, Sox15, Cd27, Thbd, Tmco5a, Vmn1r38, Rnaseh2c, Thap4, Sval2, Cpt1a, Pgap3, Frmd5, Ncdn, Lyrm1,
Fxyd1, Hmgcs1, Mctp1, Cyp2d40, Dmtf1l, Rps6, Sirpb1a, Teddm2, Rbm8a, Ppara, Trim37, Vwa3a, Ogfrl1, Vmn2r1, Hnrnpl, Ganab, Ghrl, Ccl27b, Slamf6, Spc25, Btbd3, Clta, Cnksr2, Colgalt1, Zfp433,
Esd, Gdnf, Rab39a, Cdc37, Pofut2, Vmn2r57, Atp6v0a1, Fbxo33, Or6c203, Eif2s3x, Clec12b, Prmt7, Prrt4, Bbox1, Mvd, Plac8l1, Spag7, Fam78b, Pdf, Ccdc198, Rps27a, Ube2q2l, Ctnna1, Ppargc1a, Kat6b,
Topbp1, Stom, Hspa8, Pik3c3, Sestd1, Kcna4, Endod1, Il27ra, Sh3rf3, Ell2, Dbpht2, Vapa, Clec4a2, Antxr1, Lca5, Prelid1, Ei24, Togaram2, Tmem182, Tomm5, Zfp764, Plekha4, Pink1, Ddx60, Slc75a1,
Ptpro, Nedd4l, Idi2, Znhit2, Apoa2, Scg5, Haus3, Wfdc9, Zfp42, Krt81, Fam50a, Aimp2, Epcip, Bicd2, Plaur, Fev, Tdrd3, Pde1c, Afg3l2, Fancg, Utp4, Arrdc5, Brca2, Asnsd1, Hbb-b1,
Lysmd2, Or11h6, Tcta, Sirt6, Arih2, Lalba, Psmc1, Rpp25l, Haao, Snx6, Slc30a4, Mrgprb8, Or6z7, Zw10, Wfdc17, Or6c206, Cacna1i, Ulk4, Tnr, Smim7, Birc6, Shisa8, Alkbh5, Mmrn2, Lrrc9,
Ocln, Afp, Snx24, Rpl23, Bhlhe41, Bpifb4, Rpl34, Or7a39, Pdia2, Ebpl, Zfp677, Frk, Mtmr6, Timm13, Gmds, Wdr5b, Hpcal4, Copz1, Tfap2b, Vmn2r71, Fam81a, Gas2l1, Hunk, Mief1, Zfp1008,
Or52b4, Gdpd5, Meis2, Aicda, Mobp, Zbtb8os, Ly6g6e, Surf1, Or5k15, Ccdc174, Mgat4b, Noazfp, Prss39, Or9i2, Or8g24, Zfp426, Or1a1b, Dppa1, Myef2, Sh3kbp1, Mgat3, Zfp503, Wdr93, Or8a1, Dmrtb1,
Asz1, Tdpoz1, Wdr17, Fgf12, Nubp1, Dennd2d, Ctsf, Slc26a7, Kctd12b, Il1rn, Or12e10, Dcaf12l1, Ube3a, Lrrc39, Ehbp1, Mcts2, Amn1, Bdh2, Lrrc55, Napa, Gpd1, Irs1, Endov, Tex261, Smim15,
Or8g35, Ccar1, Strc, Calm2, Pacrgl, Ino80e, Kcnq4, Tsc1, Slxl1, Klf10, Cep95, Adat2, Mettl28, Or9i16, Triml2, Aadat, Retnlg, Simc1, Vmn1r34, Arcn1, Gsdmd, Inhbc, Cln8, Adad2, Trappc5,
Vmn2r66, Xkr9, Macir, Rab35, Rgma, 1810055G02Rik, Myocos, Nebl, Dusp26, Xkr6, Tmem222, Or4c101, Unc5cl, Atp6v0d2, Gnb1l, Tmem60, Speg, Adra1b, Glb1l3, Ogdh, Aifm1, Hexim1, Tab2, Cenpb, Cnih2,
Sdsl, Lipk, Lyl1, Inhbb, Ctcfl, Apba3, Vmn1r238, Lefty1, Xylt2, Or51m1, Cnbp, Bmp1, Maged1, Ppp1r8, Naga, Krtap4-6, Cdo1, Chrna7, Tars1, Bltp3b, Trim54, Lrp2, Rgmb, Aqp5, Lrrc1,
Cks2, Prox2, Prlh, Exd1, Tyw5, Polr2b, Vma21, Wdr86, Tmem212, Capzb, Nog, Porcn, Armcx6, Tmem138, Nfasc, Nyx, Mmadhc, Rpf2, Auts2, Ubqlnl, Akp3, Spata31g1, Gnat2, Stat2, Fndc3c1,
Or12e13, Or10ad1c, Rb1cc1, Kifc3, Nlrp9a, Cdk6, St3gal1, Rad51b, Cdkl3, Slamf8, Krtap4-1, Mmp25, Ap2m1, Grifin, Letm1, Glt8d1, Igsf8, Ccl1, Ubox5, Or7a42, Dusp5, Mob3c, Hyal3, Greb1, Gcnt4,
Zfp607b, Bglap, Slc28a3, Agpat2, Fam151a, Ube2e2, Fbxl21, Kcnmb4, Scrn2, Fam3b, Nkapd1, Arhgef2, Slc24a2, Ppp2r3d, P2ry1, Ctnnbl1, Nod2, Spty2d1, Gfus, Slc22a13, Vps26a, Ush1g, Or5b111, Galnt11, Mark2,
Or13a22, Ddit4, Krtap10-4, Or13a27, Pigc, Clk2, Ak5, Zfc3h1, Tpp2, Zfp827, Slc9a2, Lzts3, Chm, Prkch, Pcsk5, Ppp4r3b, Yap1, Rps26, Skp1, Mlph, Tpp1, Tdh, Nsd3, Isca2, Ptp4a3,
Krtap5-3, Ipo7, Zfp943, Pnkp, Ccdc121, 1700037C18Rik, Fzd4, Gabra2, Il2rg, Foxh1, Syf2, Clock, Tecpr1, Dnah1, Or51l4, Mindy3, Dppa3, Mpzl2, Btd, Cap1, Pdc, Ms4a8a, Gatd3a, Aacs, Paip2,
Dennd4c, Tacstd2, Mettl25b, H2-T22, Ing2, Bzw2, Ccrl2, Cd55b, Cd3d, Gpr75, Atp5mc2, Tarm1, Hdgfl1, Naa15, Lrrc28, Shank3, Hif1an, Cirbp, Ccdc134, C4b, Macf1, Fads2b, Slc9d1, Ppp6r1, Nufip2,
Rin2, Ctnnal1, Tmem14a, Krt1, Adnp, Psmb9, Tnfrsf4, Camp, Mzb1, Cryba2, Amfr, Arpc3, Mab21l4, Ccn3, Cacnb1, Itga7, Tecta, Ninl, Pola1, Creg1, Tmed3, Polb, P2rx4, Lamtor1, Pglyrp1,
Ran, Cdkn1b, Pramel6, Sulf1, Pmf1, Eva1c, Apobec3, Mapk8, Arhgap21, Nploc4, Kcne3, Gcdh, Vmn1r202, Vmn1r20, Entrep2, Trim7, Setd2, Gpr132, Ssxb8, Bola3, Prkcd, Gls2, Ddx28, Or5p60, Tmem278,
Sh3gl2, Fars2, Rap2b, Fras1, Obox5, Spryd4, Pard6g, Dapp1, Or5d35, Arap2, Vmn2r103, Hand2, Zbtb35, Piwil2, Or11a4, Ermardl2, Fnta, C5ar2, Poc5, Gapt, Rnf145, Tafa3, Cpsf4, Krt13, Mtcl1,
Myl7, Cxcl17, Ppt1, Ckap5, Arhgef18, Zfp804a, Ipo13, Yju2b, Bex6, Cdv3, Pbdc1, Lclat1, Vps26c, Grwd1, Foxe1, Drc11l, Nsl1, Igsf6, Eif2ak1, Efr3a, Xpr1, 9930111J21Rik2, Snf8, Elof1, Nbr1,
Or5h26, Fyb2, Fem1a, Slc25a4, Pkd1l2, Trip13, Ass1, Mcoln2, Brk1, Pgd, Cd55, Sostdc1, Ms4a2, Fam209, Alg5, Smg1, Nedd9, Ccdc32, Ddx54, Pla1a, Or6b1, Cope, Or52a20, Cry1, Tmbim7,
Fam222b, Rwdd4a, Denr, Pex10, Fance, Sec61a1, Msmb, Mpp3, Dmpk, Susd6, Atp9a, Mms19, Agxt2, Arpp19, Or5t7, Hat1, Chi3l1, Ormdl2, Itgb3bp, Mtcl3, Top3a, Snrpf, Rpl3l, Rnf43, Or2r3,
Cypt14-ps, Tmc7, Ache, Cd248, Zfp518b, Pde7a, Kif2c, 4930578I06Rik, Prl3d3, Trim12c, Nsun5, Ccdc124, Smpdl3b, Psapl1, Hoxd3, Or10aa3, Prkci, Wsb2, Elovl2, Vmn1r67, Atf7, Cldn5, Pphln1, Pip4k2a, Tm9sf4,
Lig4, Fam47e, Or5aq1, Neil2, Asb3, Prpf8, H1f2, Washc2, Or9m2, Tbp, Nop14, Pcdh17, Akr7a5, Kcnj2, Atrn, Mst1, Pglyrp2, Kcnt1, Syt1, Zscan20, Zc3h13, Map1lc3a, Slc30a3, Dll4, Tmem14c,
Git2, Rprd1b, Hs3st6, Nsf, Myo5a, Ppp2cb, Slc19a2, Tmem200a, Ska2, Prr14l, Rpl32, Il7, Mcpt1, Ltbp3, Cfc1, Pfpl, Timm10, Akt1, Or1j19, Prss12, Or5m8, Gpr63, Bag6, Dnajc12, Vmn2r69,
Stt3a, Lypd5, Gtf2a2, C2cd4d, Fam114a1, Ppig, Haus4, Dip2a, Cnrip1, Aqr, Emc7, Enpp2, Mitd1, Phf21a, Cep350, Drd5, Or5b116, 1700018F24Rik, Kcnc2, Rpl7, Or6c65, Ipo11, Pofut4, Vmn1r18, Hibch,
Or12d17, Mvk, Ifi213, Wdr95, Cox7c, Npffr2, Twist1, D930020B18Rik, Gng7, Adig, Or6c216, Gpr82, Or51a10, Gcnt1, Ctf1, Bcl7a, Slc25a15, Rps23rg1, Slc28a1, Zkscan7, Lamtor3, Serpina3a, Ptprt, Hpse, Klrc1,
C2cd2, Cbx6, Phb1, Tsc22d1, S100a1, Fbp2, Steep1, Crk, Tsn, Emsy, Cimap2, Med19, Vars1, Pou2f3, Insig1, Ces2e, Zfp638, Eps15l1, Irag1, Mrpl33, Tcirg1, Pcdhb6, Garin2, Vsx1, Myh11,
Cep57, Lrrc46, Ptov1, Atg10, Rrp36, 2210408I21Rik, Or7a40, Socs2, Vmn1r84, Selenov, Zfp449, Gzmg, Zcchc9, Hecw1, Nemp2, Ccdc177, Rbm3, Atxn1, Anxa6, Rbm15, Tmem184a, Gucy1a1, Snrnp40, Tas2r117, Ndufb11,
Zfp334, Exoc4, Gtf2h4, Mrc1, Inhca, Dact1, Srsf19, Or5p67, Sirpb1c, Mast3, Slc20a1, Galr1, Vash2, Slc5a7, Hbq1a, Pglyrp4, Pdia3, Ubd, Adora1, Atg12, Pom121l12, Gpr85, Akap10, Rnf19b, Thap2,
Clcn6, Lrrn4cl, Otop3, Dmp1, Or8b1d, Prdm9, Vmn1r2, Paf1, Dusp11, Prpf18, Vim, Usp51, Cyp4f17, Gpr84, Cldn34c4, Cggbp1, Supt3, Mau2, Scube3, Spryd7, Spata3, Tmem130, Phospho1, Irx5, Anln,
Chchd7, Dmtn, Ppp1r1b, Cd274, Or5al1, Mmaa, Klri1, B3galt5, Plgrkt, Vps29, Trh, Igf2r, Taf9b, Baz2a, Synj2, Spef2, Fermt3, Nfkbiz, Nlrp9c, Rpl13a, L1td1, Ube2k, Ces1d, Pid1, Tram1,
Itprid2, Cyp3a57, Sln, Hdac7, Psmd9, Timm10b, Naalad2, Cpne6, Npcd, Ednrb, Dglucy, Tlcd1, Cnr2, Efcab3, Nit1, Ap3b2, Myt1, Ccdc90b, Icam4, Metap1, Vps26b, Slc30a7, 4930433I11Rik, Med26, Polr2h,
Pou4f2, Or6c213, Rmdn1, Tgs1, Rtp2, Xpo7, Padi1, Cyp2b23, Marveld2, Or8d23, Hspg2, Rps28, Cct2, Garin5b, AW554918, Duxbl1, Or13ae2, Tmem179, Shoc2, Slc17a6, Or8b55, Irf3, Ric8a, Ndufb10, Vmn1r227,
Mkln1, Mrnip, Bphl, Gabra1, Lrtm1, Morn3, Or10c1, Gata3, Vps25, Commd3, Fam168a, Or5t16, Nudt19, Mkrn3, Nsun6, Prg2, Fh1, Slc6a11, C4a, Mfap5, Adprm, Tspyl1, Echdc2, Rbpms2, Defb20,
Sprr3, Plekha6, Zscan4f, Or6c204, Zkscan1, Dazap1
